CPC004 HT29 6H-terfenadine-10.0
Homo sapiens, Enrichr library LINCS L1000 Chem Pert

Set type: genes differentially expressed after treatment with a drug or compound
Resource: https://clue.io/

Up-regulated or higher (25):
- CASQ2 (calsequestrin 2)
- CD36 (CD36 molecule (CD36 blood group))
- C5 (complement C5)
- CACYBP (calcyclin binding protein)
- DNAJC9 (DnaJ heat shock protein family (Hsp40) member C9)
- DLGAP4 (DLG associated protein 4)
- CLPX (caseinolytic mitochondrial matrix peptidase chaperone subunit X)
- CCL25 (C-C motif chemokine ligand 25)
- GYS1 (glycogen synthase 1)
- DLGAP1 (DLG associated protein 1)
- DICER1 (dicer 1, ribonuclease III)
- IFT81 (intraflagellar transport 81)
- HOOK2 (hook microtubule tethering protein 2)
- CCL18 (C-C motif chemokine ligand 18)
- NOTCH1 (notch receptor 1)
- NAXD (NAD(P)HX dehydratase)
- BATF (basic leucine zipper ATF-like transcription factor)
- REG1CP (regenerating family member 1 gamma, pseudogene)
- ADH5 (alcohol dehydrogenase 5 (class III), chi polypeptide)
- CFAP45 (cilia and flagella associated protein 45)
- DSG2 (desmoglein 2)
- ABL1 (ABL proto-oncogene 1, non-receptor tyrosine kinase)
- SNCA (synuclein alpha)
- CDK2 (cyclin dependent kinase 2)
- CBFA2T2 (CBFA2/RUNX1 partner transcriptional co-repressor 2)

Down-regulated or lower (5):
- GALNT10 (polypeptide N-acetylgalactosaminyltransferase 10)
- DDX47 (DEAD-box helicase 47)
- EED (embryonic ectoderm development)
- SNTB2 (syntrophin beta 2)
- ETAA1 (ETAA1 activator of ATR kinase)
